Organism: Homo sapiens
Source: Harmonizome dataset Tahoe Therapeutics Tahoe 100M Perturbation Atlas
Set type: drug perturbation
Association: gene-drug perturbation associations by differential expression of gene following drug perturbation
Measurement: gene expression by RNA-seq

Increased expression (100):
LSAMP, MMP12, CD109, GBE1, DTNA, P4HA1, MSN, EFNA5, EEF2, TANC2, GPC6, SLC8A1, ADAM9, NDRG1, SERPINE1, PPP3CA, ELL2, ZNF292, UBA6, AKAP12, SLC2A3, SRRM2, JARID2, RNF145, CCNL1,
BNIP3, EPB41L2, TXNIP, UGCG, HELZ, POTEF, MLLT3, DST, PBX3, APLP2, RAB8B, HIVEP2, ERO1A, REV3L, ARRDC3, KCMF1, PPP1R15A, NUP58, FMNL2, NGLY1, ATP13A3, SETD5, RIC1, MYOF, SIPA1L3,
MYC, TMF1, PPFIBP1, ABCA1, P4HB, ARHGAP21, HNRNPDL, RAB6A, EYA1, RPL3, EGFR, MXI1, NCKAP1, KMT2C, MLLT10, ENO2, VEGFA, USP3, KDM2A, SMAP1, SRRM1, FNIP1, ANO6, RBPJ, HSPA8,
SPRED1, PTPN14, DGKD, NRIP1, UAP1, ROBO1, ZEB2, MGAT5, ESYT2, PHF21A, TSC22D1, PIAS1, GOLGA4, CITED2, SNX13, TRA2A, PRPF8, BRD2, MACF1, CHD1L, PICALM, NFAT5, PEA15, PRKD1, PLEKHA2

Decreased expression (100):
- GAPDH (glyceraldehyde-3-phosphate dehydrogenase)
- VIM (vimentin)
- AHNAK (AHNAK nucleoprotein)
- TPT1 (tumor protein, translationally-controlled 1)
- SMURF2 (SMAD specific E3 ubiquitin protein ligase 2)
- TMSB10 (thymosin beta 10)
- EXT1 (exostosin glycosyltransferase 1)
- HSPA5 (heat shock protein family A (Hsp70) member 5)
- LOC112694756 (uncharaterized LOC112694756)
- NTM (neurotrimin)
- ACTG1 (actin gamma 1)
- ADAM19 (ADAM metallopeptidase domain 19)
- VCL (vinculin)
- NEDD4L (NEDD4 like E3 ubiquitin protein ligase)
- RPLP1 (ribosomal protein lateral stalk subunit P1)
- HSP90B1 (heat shock protein 90 beta family member 1)
- RPS6 (ribosomal protein S6)
- MAP4K4 (mitogen-activated protein kinase kinase kinase kinase 4)
- SDCCAG8 (SHH signaling and ciliogenesis regulator SDCCAG8)
- SAMD3 (sterile alpha motif domain containing 3)
- NAP1L1 (nucleosome assembly protein 1 like 1)
- RAD21 (RAD21 cohesin complex component)
- RPL23 (ribosomal protein L23)
- RPS24 (ribosomal protein S24)
- PTMA (prothymosin alpha)
- RPL35A (ribosomal protein L35a)
- NABP1 (nucleic acid binding protein 1)
- ALCAM (activated leukocyte cell adhesion molecule)
- EIF4G3 (eukaryotic translation initiation factor 4 gamma 3)
- CALM1 (calmodulin 1)
- KYNU (kynureninase)
- FOXP1 (forkhead box P1)
- RPL11 (ribosomal protein L11)
- PTCHD4 (patched domain containing 4)
- EIF1 (eukaryotic translation initiation factor 1)
- RPLP0 (ribosomal protein lateral stalk subunit P0)
- HNRNPA2B1 (heterogeneous nuclear ribonucleoprotein A2/B1)
- ANXA2 (annexin A2)
- CDK6 (cyclin dependent kinase 6)
- BRIP1 (BRCA1 interacting DNA helicase 1)
- INTS6 (integrator complex subunit 6)
- AEBP2 (AE binding protein 2)
- RPL19 (ribosomal protein L19)
- PRKG1 (protein kinase cGMP-dependent 1)
- ABL2 (ABL proto-oncogene 2, non-receptor tyrosine kinase)
- CAVIN1 (caveolae associated protein 1)
- CD44 (CD44 molecule (IN blood group))
- CANX (calnexin)
- HSP90AB1 (heat shock protein 90 alpha family class B member 1)
- SIPA1L1 (signal induced proliferation associated 1 like 1)
- CALD1 (caldesmon 1)
- ETV6 (ETS variant transcription factor 6)
- RPL12 (ribosomal protein L12)
- SAMD4A (sterile alpha motif domain containing 4A)
- RPS27A (ribosomal protein S27a)
- RFX8 (regulatory factor X8)
- RIMS2 (regulating synaptic membrane exocytosis 2)
- SP100 (SP100 nuclear body protein)
- ANTXR2 (ANTXR cell adhesion molecule 2)
- ERBIN (erbb2 interacting protein)
- CFAP251 (cilia and flagella associated protein 251)
- PCDH11X (protocadherin 11 X-linked)
- ANK3 (ankyrin 3)
- RPS20 (ribosomal protein S20)
- RPLP2 (ribosomal protein lateral stalk subunit P2)
- RPS19 (ribosomal protein S19)
- RPL27A (ribosomal protein L27a)
- SASH1 (SAM and SH3 domain containing 1)
- RPS8 (ribosomal protein S8)
- RPL30 (ribosomal protein L30)
- HLA-E (major histocompatibility complex, class I, E)
- MAML2 (mastermind like transcriptional coactivator 2)
- RPS3 (ribosomal protein S3)
- KPNB1 (karyopherin subunit beta 1)
- RPL26 (ribosomal protein L26)
- FMN1 (formin 1)
- APP (amyloid beta precursor protein)
- GNAS (GNAS complex locus)
- RPS25 (ribosomal protein S25)
- DOCK4 (dedicator of cytokinesis 4)
- WSB1 (WD repeat and SOCS box containing 1)
- RPL13A (ribosomal protein L13a)
- ADAMTS6 (ADAM metallopeptidase with thrombospondin type 1 motif 6)
- HS3ST3A1 (heparan sulfate-glucosamine 3-sulfotransferase 3A1)
- ZNF804A (zinc finger protein 804A)
- ARL6IP1 (ARL6 interacting reticulophagy regulator 1)
- CDK14 (cyclin dependent kinase 14)
- SRGAP1 (SLIT-ROBO Rho GTPase activating protein 1)
- RPL4 (ribosomal protein L4)
- RPS4X (ribosomal protein S4 X-linked)
- RPL37A (ribosomal protein L37a)
- YES1 (YES proto-oncogene 1, Src family tyrosine kinase)
- BMAL2 (basic helix-loop-helix ARNT like 2)
- RPL34 (ribosomal protein L34)
- PTPRK (protein tyrosine phosphatase receptor type K)
- MARCKS (myristoylated alanine rich protein kinase C substrate)
- STAT1 (signal transducer and activator of transcription 1)
- RPL8 (ribosomal protein L8)
- ACTN1 (actinin alpha 1)
- RBMS1 (RNA binding motif single stranded interacting protein 1)

Gene list: Omeprazole (sodium)_LOX-IMVI
Omeprazole (sodium) perturbation in LOX-IMVI cell line (Tahoe Therapeutics)
